Organism: Homo sapiens
Source: Harmonizome dataset CM4AI KOLF21J CRISPRi Gene Perturbation Atlas
Set type: gene perturbation
Association: gene-gene perturbation associations by differential expression of gene A following perturbation of gene B
Measurement: gene expression by RNA-seq

Increased expression (230):
ACTL10, SPINK4, NXPH3, TSGA13, CCNB3, VSTM2A, KCNJ4, PAX5, XCL1, GABRA6, GIMAP7, MS4A4E, FGF21, LIPJ, HHEX, CES3, SLC22A14, SYCP1, SYCP2, P2RY6, HNF4A, TMPRSS11A, SLC6A18, TRIM77, OTUD6A,
MGARP, KLLN, RPEL1, SPACA7, KCNU1, HIC1, FAM9A, EPHB3, NPB, FGF4, RNASE9, TMC2, ASGR2, OR2AJ1, CA10, SLC28A2, CD68, DLX4, MLNR, OC90, OR5V1, B3GNT3, PTGS1, RNASE6, DRC11L,
RIPK4, GOLGA6L10, C1QTNF9B, PROC, PIRT, BDKRB1, DOK2, XKR3, SPATA25, OR51M1, CLDN16, KY, DRC4, OR56B2, LOC122526780, LOC124904542, C20orf204, TEX13C, H1-8, CFAP97D1, ATP5MGL, ARX, GCSAM, SDR16C5, SYT15,
CD48, CLIP4, OR7C1, TNFRSF19, TNFRSF14, VIT, DEFB1, LTBP2, PCDHA6, PCDHA3, LRIT3, TLR4, DYNAP, LTA, LRRC71, PABPC1L2A, TAS1R2, STARD6, OPN4, PTH, TSPO2, CELA2A, SECTM1, MAEL, C11orf96,
HHATL, CRYBB2, CLRN2, RTBDN, TAS2R50, KCNF1, SLC6A13, PIH1D2, AMIGO1, ADIRF, CARD9, PTGDS, ADAM2, DYTN, HAMP, ERICH6, RGS11, TREH, EVPLL, SLC22A24, CDH22, OR13G1, P2RX7, IGIP, PLA2G2A,
MEIS1, HPGDS, ADAM18, CLEC4A, PGR, SIAH3, PLA1A, C8orf89, C20orf144, UTS2R, IL9R, SIGLEC15, GPR68, NPY2R, GLTPD2, PRAP1, PLA2G1B, GALNT5, CEACAM20, LPO, SNTN, CD86, TMEM86A, GLT6D1, RAB7B,
GCM2, TCN1, HRG, CARNS1, ADAM29, UGT1A8, OR2AE1, GH2, C10orf90, PTPN7, ASAH2, CLCA2, C4BPA, MAPK8IP2, APOL6, SOWAHD, KCNG2, RPL27A, HYDIN, KCNH8, NCR1, TP53TG5, PTGES2, NUMA1, GSDMA,
LYST, CTDSPL, GRSF1, SULT2B1, TLR3, MDGA1, CDKL4, RNF222, ASPG, FAT2, CEBPA, PAK5, EXOSC10, MOSPD1, ATXN10, GDAP1, LPAR3, LSAMP, MMP19, IL11, DCAF4L1, MCHR1, NAT9, CELF2, ZNF749,
FAM194C, ANKRD6, HARS1, CSRP1, BMP4, SREBF1, ACVR2A, GPRIN3, MTREX, ADGRG6, PPL, PARP9, AIFM3, TNS1-AS1, NFATC2IP, OTUB1, TBPL1, FLVCR1, UBXN2B, SMPD2, WDR44, NTAQ1, PTCH1, PRKCZ, PHACTR1,
SRFBP1, DUS2, AIMP2, PDCD7, TNFRSF11B

Decreased expression (111):
- GHRL (ghrelin and obestatin prepropeptide)
- TNFAIP6 (TNF alpha induced protein 6)
- KCNE5 (potassium voltage-gated channel subfamily E regulatory subunit 5)
- ADGRA2 (adhesion G protein-coupled receptor A2)
- FSTL3 (follistatin like 3)
- SGMS2 (sphingomyelin synthase 2)
- RPL3L (ribosomal protein L3 like)
- TMEM45B (transmembrane protein 45B)
- LONRF2 (LON peptidase N-terminal domain and ring finger 2)
- PNOC (prepronociceptin)
- PRDM16 (PR/SET domain 16)
- ST18 (ST18 C2H2C-type zinc finger transcription factor)
- ITIH6 (inter-alpha-trypsin inhibitor heavy chain family member 6)
- VENTX (VENT homeobox)
- CD37 (CD37 molecule)
- PKD2L1 (polycystin 2 like 1, transient receptor potential cation channel)
- LRRC8C-DT (LRRC8C divergent transcript)
- CARD18 (caspase recruitment domain family member 18)
- RAMACL (RNA guanine-7 methyltransferase activating subunit like)
- NSG2 (neuronal vesicle trafficking associated 2)
- CAPN9 (calpain 9)
- WDR64 (WD repeat domain 64)
- SMTNL1 (smoothelin like 1)
- OVOL1 (ovo like transcriptional repressor 1)
- ZAN (zonadhesin)
- CCDC92 (coiled-coil domain containing 92)
- IRF5 (interferon regulatory factor 5)
- PTPRB (protein tyrosine phosphatase receptor type B)
- OR2A5 (olfactory receptor family 2 subfamily A member 5)
- FAM153A (family with sequence similarity 153 member A)
- ZNF98 (zinc finger protein 98)
- EQTN (equatorin)
- BATF2 (basic leucine zipper ATF-like transcription factor 2)
- HCK (HCK proto-oncogene, Src family tyrosine kinase)
- G0S2 (G0/G1 switch 2)
- EPHA5 (EPH receptor A5)
- APBB1IP (amyloid beta precursor protein binding family B member 1 interacting protein)
- SCT (secretin)
- HSPA1L (heat shock protein family A (Hsp70) member 1 like)
- TP63 (tumor protein p63)
- FLRT3 (fibronectin leucine rich transmembrane protein 3)
- KLHL6 (kelch like family member 6)
- CFP (complement factor properdin)
- ACSS1 (acyl-CoA synthetase short chain family member 1)
- GAGE10 (G antigen 10)
- LASP1 (LIM and SH3 protein 1)
- SLC5A5 (solute carrier family 5 member 5)
- PRCD (photoreceptor disc component)
- NOL7 (nucleolar protein 7)
- CADM3 (cell adhesion molecule 3)
- MRPL47 (mitochondrial ribosomal protein L47)
- SEMA4B (semaphorin 4B)
- GLT8D1 (glycosyltransferase 8 domain containing 1)
- ZNF408 (zinc finger protein 408)
- KAT2B (lysine acetyltransferase 2B)
- HSPE1 (heat shock protein family E (Hsp10) member 1)
- CARD8 (caspase recruitment domain family member 8)
- RUFY3 (RUN and FYVE domain containing 3)
- ZNF688 (zinc finger protein 688)
- RANBP1 (RAN binding protein 1)
- ZBED8L (ZBED8 like)
- HTR1D (5-hydroxytryptamine receptor 1D)
- SET (SET nuclear proto-oncogene)
- HSF2 (heat shock transcription factor 2)
- TIMM8B (translocase of inner mitochondrial membrane 8 homolog B)
- MGST1 (microsomal glutathione S-transferase 1)
- PANX2 (pannexin 2)
- FDXACB1 (ferredoxin-fold anticodon binding domain containing 1)
- ACTA2 (actin alpha 2, smooth muscle)
- SHKBP1 (SH3KBP1 binding protein 1)
- IKZF3 (IKAROS family zinc finger 3)
- XIRP2 (xin actin binding repeat containing 2)
- RBX1 (ring-box 1)
- SHROOM1 (shroom family member 1)
- BATF3 (basic leucine zipper ATF-like transcription factor 3)
- B4GALT1 (beta-1,4-galactosyltransferase 1)
- DNAAF8 (dynein axonemal assembly factor 8)
- ATP2B2 (ATPase plasma membrane Ca2+ transporting 2)
- CEP164 (centrosomal protein 164)
- NTMT2 (N-terminal Xaa-Pro-Lys N-methyltransferase 2)
- CELSR3 (cadherin EGF LAG seven-pass G-type receptor 3)
- CATSPERQ (catsper channel auxiliary subunit theta)
- AURKC (aurora kinase C)
- PIGC (phosphatidylinositol glycan anchor biosynthesis class C)
- TBC1D31 (TBC1 domain family member 31)
- WDR43 (WD repeat domain 43)
- FASTKD3 (FASTK mitochondrial RNA regulator 3)
- VSTM2L (V-set and transmembrane domain containing 2 like)
- CHD5 (chromodomain helicase DNA binding protein 5)
- NIPSNAP2 (nipsnap homolog 2)
- GIGYF1 (GRB10 interacting GYF protein 1)
- PWWP2B (PWWP domain containing 2B)
- LEO1 (LEO1 component of Paf1/RNA polymerase II complex)
- WDFY3 (WD repeat and FYVE domain containing 3)
- PITPNM3 (PITPNM family member 3)
- SPATA2 (spermatogenesis associated 2)
- C10orf88 (chromosome 10 open reading frame 88)
- CMAS (cytidine monophosphate N-acetylneuraminic acid synthetase)
- SCAP (SREBF chaperone)
- TRRAP (transformation/transcription domain associated protein)
- PTAR1 (protein prenyltransferase alpha subunit repeat containing 1)
- PRDX4 (peroxiredoxin 4)
- HS3ST2 (heparan sulfate-glucosamine 3-sulfotransferase 2)
- LLGL1 (LLGL scribble cell polarity complex component 1)
- ITSN1 (intersectin 1)
- TCEAL8 (transcription elongation factor A like 8)
- ELMO1 (engulfment and cell motility 1)
- PEX14 (peroxisomal biogenesis factor 14)
- PDCD10 (programmed cell death 10)
- RAP1GAP (RAP1 GTPase activating protein)
- FUS (FUS DNA/RNA binding protein)

Gene set: THAP1
THAP domain containing, apoptosis associated protein 1. The protein encoded by this gene contains a THAP domain, a conserved DNA-binding domain. This protein colocalizes with the apoptosis response protein PAWR/PAR-4 in promyelocytic leukemia (PML) nuclear bodies, and functions as a proapoptotic factor that links PAWR to PML nuclear bodies. Alternatively spliced transcript variants encoding distinct isoforms have been observed. [provided by RefSeq, Jul 2008] (NCBI Entrez Gene Database, 55145)
